Gene list: W-12
Species: Homo sapiens
Database: Enrichr library LINCS L1000 Chem Pert Consensus Sigs
Set type: genes differentially expressed after treatment with a drug or compound
Resource: https://maayanlab.cloud/sigcom-lincs/#/Download

Up-regulated or higher (248):
PRODH, CXCL14, SLN, SPTBN1, ADAMDEC1, PERP, ADAT1, ITGB4, NHP2, HOXC6, BOLA1, SERPINB5, DSC3, CSTA, HLA-DPB1, PRKAR2B, UQCRQ, BZW2, HAT1, ERBIN, ABCC5, HOMER3, GZMB, APOC1, NR1H3,
PTN, CTSB, GSTA1, TCEAL2, FABP5, SLC2A9, DEFA5, DYRK4, TSPAN1, S100A10, AP3S1, CCDC92, DSP, MRPS16, S100A8, DEFA6, PNO1, KRT14, GTF2H5, THAP7, MYOT, EXOC5, MED24, FST, CENPE,
RNFT1, CTSS, PEA15, DKK3, CORO1C, CST3, FADD, MYO9B, CXCL11, KRCC1, EVI2A, NAA15, ACTC1, FXYD5, KLF5, GPNMB, GYPC, ALDH1A1, CALB1, GALNT6, AIM2, S100A6, CXCL9, TMEM43, RAC2,
FEZ1, PIGP, RAD23A, AHNAK, ADAM10, GSDMB, PTPRZ1, PRKCQ, CAPN2, CD8A, BAALC, TNFSF10, TPD52L1, GALNT3, CFD, RHOC, LGALS1, AKAP12, EIF4G1, NR1H2, SLC27A3, HLA-DOB, CCL8, SLC12A2, MED13,
PACSIN3, PDGFC, MS4A4A, CD48, HLA-DPA1, NDUFC1, PDP1, CYBRD1, GZMK, RDX, TIMM9, HLA-DRA, TGFB1, KRT5, KRR1, WASHC4, TNIK, CD58, ANXA1, NTS, NDUFS4, RAB4A, MMP9, PRPSAP1, RFC5,
NELL2, PLAU, CD14, MSRB2, PJA2, TSPAN13, ANXA3, RHOH, PPP3CA, PPP1R16B, AMZ2, REXO2, LYZ, ANXA2, ETS2, TGFBR2, GSN, VIM, PLTP, IFRD2, POSTN, NKX3-1, AUTS2, MGAT4B, CLDND1,
SLC39A8, PLA2G7, PDE4B, REG1A, CD163, NKG7, PTPN7, KIF5B, CD52, IDO1, MDK, PPFIBP1, MNAT1, TPSAB1, TXNIP, YBX3, PCP4, ITGA6, TM7SF2, ZNF91, PSG5, TAGLN2, MTMR11, CD164, MRPL9,
CYCS, CCNB1, SMTN, TPSB2, TOMM22, PDE4DIP, C1QA, NMU, CTSZ, ACAT2, COPS7A, ANGPT1, LSM5, DYNLT1, TPST2, LPXN, LIMD1, FCGRT, HBB, SLC1A3, FHL1, PJA1, GZMA, GNLY, POLR2I,
TCN1, CA2, APH1A, HLA-DRB1, KANK1, MSMB, CD9, TFF1, SLC16A1, NIT1, DSG3, JCHAIN, CDK6, CPA3, CHN2, SELENOW, DENND1B, PRNP, PHB2, CPVL, SOX9, OSBPL10, LRRN3, CCND2, VSIG4,
FDX1, TPM4, CD53, ELK3, ILK, PCK2, HOXA5, CANX, TP63, C1QB, FCER1G, VTCN1, PLCB1, ALCAM, SGK1, EIF5A, TACSTD2, LGALS4, CXCL10, FBN2, CCDC86, GLUL, RBMX

Down-regulated or lower (245):
UGDH, LEFTY1, YY1AP1, CYB5R3, TALDO1, LGALS3BP, NPTX2, AKR1B10, KDM3A, VCAN, WIPI2, CSRP1, CLDN10, SPINT1, CFTR, COL5A1, DCN, TF, ALB, PTGS2, KCNJ15, MAF, ARHGEF18, PLSCR3, NOTCH2NLA,
C3, PFKFB3, PEG3, RNF187, PMEL, MANSC1, PFN2, ZC2HC1A, CKAP4, APOH, ASS1, SCG5, IFI44L, SLPI, FZD5, CXCL3, RMND5A, RAB17, SLC25A44, WNT5A, PCSK1, PDE1A, KCMF1, ATP6V1D, NFASC,
TMEM45A, TMCC2, RBM47, TNIP1, TTC9, CXCL1, RNF103, GPATCH8, IGFBP5, TBC1D31, FABP1, CXCL8, NEDD9, STX18, NID1, SNCA, EEIG1, DNAJB1, UBE2D1, MSX1, STC2, ACSL1, P3H2, TM4SF1, EIF1AY,
CRP, ASMTL, HILPDA, SPAG16, CEACAM1, ARHGAP6, IFITM1, HSPH1, ALDH1A2, GPM6B, COL5A2, ABAT, EFHD1, ATMIN, ZNF217, APOA2, MAGEA6, EPHX1, SLC39A14, LITAF, ABCC4, CCDC69, EIF5, GREB1, TNFAIP2,
BGN, MXRA5, TCIM, MICAL2, DHRS7, PLEKHM1, PIK3CD, MMP11, CRISPLD2, VDR, TSPAN7, SORL1, INHBE, TFF3, HSPA6, KDM5D, CHMP4A, PPME1, COL3A1, ANKRD10, ACSL3, TWIST1, FGL1, CDH2, GPC3,
TRIM8, TXNDC9, PLA1A, PTCH1, BMP2, HSPA1A, COL6A2, SEMA4C, ACKR3, EVI5, AHSG, IFIT1, CXCL5, FGG, MAGEA12, MT1M, RND1, LOXL2, CP, CLEC3B, FOSB, AFP, TNFAIP3, CRABP1, IFI6,
TOX3, WFDC1, IMPA2, TPPP3, BCL10, TNFRSF21, IL6, CPM, GCLM, NT5C2, PELI2, SLC75A1, GULP1, CCL20, VPS28, DDAH1, TREM1, INAVA, PLOD2, KRT23, PPL, SPAG1, TPST1, FOXO1, GCA,
DNAJC12, CDA, TNFRSF11B, SERPINA1, C4BPA, SULT1A1, COL6A1, CXCL6, TYRP1, IL1R1, PDGFRA, KRT1, PTX3, CDKN1B, NDRG1, GAS2, CKB, TKT, FXYD2, CST6, SPINK1, SOWAHC, PPM1B, TSNAX, SERPINE2,
NAMPT, PIM1, CEACAM7, IFI44, PLCB4, LRRC17, RELB, PPARGC1A, ADM, FRAT2, ZMIZ1, BLNK, DHRS2, DDX3Y, SOAT1, CRCT1, DLK1, PDZRN3, NCALD, PIR, BCAM, ITIH2, MAGEA3, TBPL1, STK38,
GOLM1, HP, ITIH5, AMBP, PHLDA2, HERPUD1, DEFB1, PROM1, BPGM, PRPS2, DNAJB4, TSPAN12, SULT1A2, ISG15, LY75, RDH11, PAEP, PLCE1, RPS4Y1, DCT
